BIX 01294
Homo sapiens, Enrichr library Proteomics Drug Atlas 2023

Set type: proteins whose abundance changes after treatment with a compound
Resource: https://www.nature.com/articles/s41587-022-01539-0

Up-regulated or higher (144):
- ACSS2 (acyl-CoA synthetase short chain family member 2)
- ACTB (actin beta)
- ACVR1B (activin A receptor type 1B)
- ADAM9 (ADAM metallopeptidase domain 9)
- ADGRG6 (adhesion G protein-coupled receptor G6)
- ADIPOR1 (adiponectin receptor 1)
- ADM (adrenomedullin)
- AEN (apoptosis enhancing nuclease)
- ANK2 (ankyrin 2)
- APLP2 (amyloid beta precursor like protein 2)
- APOB (apolipoprotein B)
- APOE (apolipoprotein E)
- APP (amyloid beta precursor protein)
- AREG (amphiregulin)
- B4GALT5 (beta-1,4-galactosyltransferase 5)
- BMPR1B (bone morphogenetic protein receptor type 1B)
- BTBD3 (BTB domain containing 3)
- CCDC158 (coiled-coil domain containing 158)
- CCN2 (cellular communication network factor 2)
- CDK19 (cyclin dependent kinase 19)
- CDKN1A (cyclin dependent kinase inhibitor 1A)
- CLDND1 (claudin domain containing 1)
- CLK1 (CDC like kinase 1)
- CLSTN1 (calsyntenin 1)
- CLSTN3 (calsyntenin 3)
- CLU (clusterin)
- COL14A1 (collagen type XIV alpha 1 chain)
- CPA4 (carboxypeptidase A4)
- CPEB3 (cytoplasmic polyadenylation element binding protein 3)
- CRIM1 (cysteine rich transmembrane BMP regulator 1)
- CST6 (cystatin E/M)
- DHRS2 (dehydrogenase/reductase 2)
- DNAJB9 (DnaJ heat shock protein family (Hsp40) member B9)
- DOCK11 (dedicator of cytokinesis 11)
- EEF1A1 (eukaryotic translation elongation factor 1 alpha 1)
- ELL2 (elongation factor for RNA polymerase II 2)
- EMP3 (epithelial membrane protein 3 (MAM blood group))
- EREG (epiregulin)
- F10 (coagulation factor X)
- F2 (coagulation factor II, thrombin)
- F2R (coagulation factor II thrombin receptor)
- F2RL1 (F2R like trypsin receptor 1)
- F3 (coagulation factor III, tissue factor)
- F5 (coagulation factor V)
- FN1 (fibronectin 1)
- FOSB (FosB proto-oncogene, AP-1 transcription factor subunit)
- FOSL2 (FOS like 2, AP-1 transcription factor subunit)
- GINM1 (glycosylated integral membrane protein 1)
- GJB3 (gap junction protein beta 3)
- GJC1 (gap junction protein gamma 1)
- GPRC5A (G protein-coupled receptor class C group 5 member A)
- GRN (granulin precursor)
- HBA1 (hemoglobin subunit alpha 1)
- HGFAC (HGF activator)
- HLA-B (major histocompatibility complex, class I, B)
- HMGCR (3-hydroxy-3-methylglutaryl-CoA reductase)
- HRH1 (histamine receptor H1)
- HS3ST1 (heparan sulfate-glucosamine 3-sulfotransferase 1)
- HS6ST2 (heparan sulfate 6-O-sulfotransferase 2)
- IFNGR1 (interferon gamma receptor 1)
- IGFBP2 (insulin like growth factor binding protein 2)
- IGFBP6 (insulin like growth factor binding protein 6)
- IL10RB (interleukin 10 receptor subunit beta)
- IL6ST (interleukin 6 cytokine family signal transducer)
- INHBA (inhibin subunit beta A)
- ITM2B (integral membrane protein 2B)
- ITM2C (integral membrane protein 2C)
- JUN (Jun proto-oncogene, AP-1 transcription factor subunit)
- JUNB (JunB proto-oncogene, AP-1 transcription factor subunit)
- KCTD6 (potassium channel tetramerization domain containing 6)
- LAMB3 (laminin subunit beta 3)
- LAMC2 (laminin subunit gamma 2)
- LCP1 (lymphocyte cytosolic protein 1)
- LDLR (low density lipoprotein receptor)
- LRP10 (LDL receptor related protein 10)
- LRRC8B (leucine rich repeat containing 8 VRAC subunit B)
- LTBR (lymphotoxin beta receptor)
- MAFF (MAF bZIP transcription factor F)
- MAP1LC3B2 (microtubule associated protein 1 light chain 3 beta 2)
- MAP3K11 (mitogen-activated protein kinase kinase kinase 11)
- MFAP3 (microfibril associated protein 3)
- MSMO1 (methylsterol monooxygenase 1)
- MT1X (metallothionein 1X)
- MZT2A (mitotic spindle organizing protein 2A)
- NAA20 (N-alpha-acetyltransferase 20, NatB catalytic subunit)
- NBR1 (NBR1 autophagy cargo receptor)
- NCOA4 (nuclear receptor coactivator 4)
- NDFIP1 (Nedd4 family interacting protein 1)
- NDFIP2 (Nedd4 family interacting protein 2)
- NPDC1 (neural proliferation, differentiation and control 1)
- NT5E (5'-nucleotidase ecto)
- OCLN (occludin)
- OPTN (optineurin)
- OSMR (oncostatin M receptor)
- PCSK9 (proprotein convertase subtilisin/kexin type 9)
- PDLIM3 (PDZ and LIM domain 3)
- PLAU (plasminogen activator, urokinase)
- PRG4 (proteoglycan 4)
- PRNP (prion protein (Kanno blood group))
- PSAP (prosaposin)
- PTP4A1 (protein tyrosine phosphatase 4A1)
- PTPRS (protein tyrosine phosphatase receptor type S)
- QSOX1 (quiescin sulfhydryl oxidase 1)
- RAET1G (retinoic acid early transcript 1G)
- RELB (RELB proto-oncogene, NF-kB subunit)
- RNASE4 (ribonuclease A family member 4)
- RNF130 (ring finger protein 130)
- RNF149 (ring finger protein 149)
- RNF167 (ring finger protein 167)
- RPP21 (ribonuclease P subunit p21)
- SCNN1A (sodium channel epithelial 1 subunit alpha)
- SDC4 (syndecan 4)
- SDCBP (syndecan binding protein)
- SEMA7A (semaphorin 7A (JohnMiltonHagen blood group))
- SERINC3 (serine incorporator 3)
- SERPINB8 (serpin family B member 8)
- SERPINE1 (serpin family E member 1)
- SERPING1 (serpin family G member 1)
- SGMS2 (sphingomyelin synthase 2)
- SLC38A2 (solute carrier family 38 member 2)
- SLC6A8 (solute carrier family 6 member 8)
- SPINT2 (serine peptidase inhibitor, Kunitz type 2)
- SQSTM1 (sequestosome 1)
- STARD4 (StAR related lipid transfer domain containing 4)
- STC2 (stanniocalcin 2)
- TAX1BP1 (Tax1 binding protein 1)
- TFPI (tissue factor pathway inhibitor)
- TGFB1I1 (transforming growth factor beta 1 induced transcript 1)
- THBS1 (thrombospondin 1)
- TIMP1 (TIMP metallopeptidase inhibitor 1)
- TMEM248 (transmembrane protein 248)
- TMEM59 (transmembrane protein 59)
- TMOD2 (tropomodulin 2)
- TMPO (thymopoietin)
- TMSB10 (thymosin beta 10)
- TNFRSF10B (TNF receptor superfamily member 10b)
- TNFRSF10D (TNF receptor superfamily member 10d)
- TNFRSF12A (TNF receptor superfamily member 12A)
- TNFRSF21 (TNF receptor superfamily member 21)
- UGCG (UDP-glucose ceramide glucosyltransferase)
- UNC5B (unc-5 netrin receptor B)
- VTN (vitronectin)
- YOD1 (YOD1 deubiquitinase)
- ZFP36L1 (ZFP36 like 1 zinc finger CCCH-type)

Down-regulated or lower (144):
- ABHD18 (abhydrolase domain containing 18)
- ACD (ACD shelterin complex subunit and telomerase recruitment factor)
- AMD1 (adenosylmethionine decarboxylase 1)
- ANP32A (acidic nuclear phosphoprotein 32 family member A)
- ARHGEF28 (Rho guanine nucleotide exchange factor 28)
- ARL4A (ARF like GTPase 4A)
- ASF1B (anti-silencing function 1B histone chaperone)
- ATG4D (autophagy related 4D cysteine peptidase)
- BOD1 (biorientation of chromosomes in cell division 1)
- BUB1 (BUB1 mitotic checkpoint serine/threonine kinase)
- CCDC170 (coiled-coil domain containing 170)
- CDC123 (cell division cycle 123)
- CDC20 (cell division cycle 20)
- CDC25B (cell division cycle 25B)
- CDCA7 (cell division cycle associated 7)
- CDCA7L (cell division cycle associated 7 like)
- CDKN1C (cyclin dependent kinase inhibitor 1C)
- CDT1 (chromatin licensing and DNA replication factor 1)
- CENPM (centromere protein M)
- CIAO2B (cytosolic iron-sulfur assembly component 2B)
- COX10 (cytochrome c oxidase assembly factor heme A:farnesyltransferase COX10)
- COX6B1 (cytochrome c oxidase subunit 6B1)
- CTSA (cathepsin A)
- CTSZ (cathepsin Z)
- CYP24A1 (cytochrome P450 family 24 subfamily A member 1)
- DCLRE1A (DNA cross-link repair 1A)
- DDT (D-dopachrome tautomerase)
- DEPDC1 (DEP domain containing 1)
- DNAAF2 (dynein axonemal assembly factor 2)
- DYNC2LI1 (dynein cytoplasmic 2 light intermediate chain 1)
- EGFL7 (EGF like domain multiple 7)
- ESCO2 (establishment of sister chromatid cohesion N-acetyltransferase 2)
- F8 (coagulation factor VIII)
- FAM161A (FAM161 centrosomal protein A)
- FAM199X (family with sequence similarity 199, X-linked)
- FBH1 (F-box DNA helicase 1)
- FBXL16 (F-box and leucine rich repeat protein 16)
- FBXL6 (F-box and leucine rich repeat protein 6)
- FBXO5 (F-box protein 5)
- FOXP4 (forkhead box P4)
- FYTTD1 (forty-two-three domain containing 1)
- GPAT2 (glycerol-3-phosphate acyltransferase 2, mitochondrial)
- GTSF1 (gametocyte specific factor 1)
- H1-4 (H1.4 linker histone, cluster member)
- HMG20B (high mobility group 20B)
- HSF2 (heat shock transcription factor 2)
- ID1 (inhibitor of DNA binding 1)
- IPMK (inositol polyphosphate multikinase)
- IRS1 (insulin receptor substrate 1)
- ISCA2 (iron-sulfur cluster assembly 2)
- ITGB2 (integrin subunit beta 2)
- KBTBD6 (kelch repeat and BTB domain containing 6)
- LARP6 (La ribonucleoprotein 6, translational regulator)
- LGMN (legumain)
- LTO1 (LTO1 maturation factor of ABCE1)
- LYRM1 (LYR motif containing 1)
- MCM10 (minichromosome maintenance 10 replication initiation factor)
- MEX3C (mex-3 RNA binding family member C)
- MGA (MAX dimerization protein MGA)
- MID1IP1 (MID1 interacting protein 1)
- MLPH (melanophilin)
- MRFAP1 (Morf4 family associated protein 1)
- NACC2 (NACC family member 2)
- NCBP2AS2 (NCBP2 antisense 2 (head to head))
- NCOA1 (nuclear receptor coactivator 1)
- NDC80 (NDC80 kinetochore complex component)
- NES (nestin)
- NIN (ninein)
- NPC2 (NPC intracellular cholesterol transporter 2)
- NPTXR (neuronal pentraxin receptor)
- NUF2 (NUF2 component of NDC80 kinetochore complex)
- OBSL1 (obscurin like cytoskeletal adaptor 1)
- ODC1 (ornithine decarboxylase 1)
- ONECUT3 (one cut homeobox 3)
- OTX1 (orthodenticle homeobox 1)
- PARP3 (poly(ADP-ribose) polymerase family member 3)
- PCMTD2 (protein-L-isoaspartate (D-aspartate) O-methyltransferase domain containing 2)
- PDCD4 (programmed cell death 4)
- PHLPP1 (PH domain and leucine rich repeat protein phosphatase 1)
- PIAS4 (protein inhibitor of activated STAT 4)
- PLK1 (polo like kinase 1)
- POLR3H (RNA polymerase III subunit H)
- PPT1 (palmitoyl-protein thioesterase 1)
- PRAME (PRAME nuclear receptor transcriptional regulator)
- PRDM4 (PR/SET domain 4)
- PRELID1 (PRELI domain containing 1)
- PRR3 (proline rich 3)
- R3HDM4 (R3H domain containing 4)
- RAD51 (RAD51 recombinase)
- RFLNB (refilin B)
- RFX7 (regulatory factor X7)
- RGS3 (regulator of G protein signaling 3)
- RHOBTB3 (Rho related BTB domain containing 3)
- RPL22L1 (ribosomal protein L22 like 1)
- RTL6 (retrotransposon Gag like 6)
- S100PBP (S100P binding protein)
- SAPCD2 (suppressor APC domain containing 2)
- SCARA3 (scavenger receptor class A member 3)
- SCPEP1 (serine carboxypeptidase 1)
- SERF2 (small EDRK-rich factor 2)
- SLC25A28 (solute carrier family 25 member 28)
- SLC25A39 (solute carrier family 25 member 39)
- SLC2A4RG (SLC2A4 regulator)
- SLC35B1 (solute carrier family 35 member B1)
- SMIM12 (small integral membrane protein 12)
- SOX4 (SRY-box transcription factor 4)
- SP4 (Sp4 transcription factor)
- SPICE1 (spindle and centriole associated protein 1)
- SSNA1 (SS nuclear autoantigen 1)
- SUV39H1 (SUV39H1 histone lysine methyltransferase)
- SYDE1 (synapse defective Rho GTPase activating protein 1)
- TCF12 (transcription factor 12)
- TCHP (trichoplein keratin filament binding)
- TCTN3 (tectonic family member 3)
- TEN1 (TEN1 subunit of CST complex)
- TGIF1 (TGFB induced factor homeobox 1)
- TIMM23 (translocase of inner mitochondrial membrane 23)
- TIMM8B (translocase of inner mitochondrial membrane 8 homolog B)
- TMEM242 (transmembrane protein 242)
- TOR1AIP2 (torsin 1A interacting protein 2)
- TPGS1 (tubulin polyglutamylase complex subunit 1)
- TRIM28 (tripartite motif containing 28)
- TTC31 (tetratricopeptide repeat domain 31)
- UBE2T (ubiquitin conjugating enzyme E2 T)
- USP1 (ubiquitin specific peptidase 1)
- WASHC3 (WASH complex subunit 3)
- ZC3H3 (zinc finger CCCH-type containing 3)
- ZNF12 (zinc finger protein 12)
- ZNF142 (zinc finger protein 142)
- ZNF268 (zinc finger protein 268)
- ZNF275 (zinc finger protein 275)
- ZNF304 (zinc finger protein 304)
- ZNF33A (zinc finger protein 33A)
- ZNF428 (zinc finger protein 428)
- ZNF557 (zinc finger protein 557)
- ZNF584 (zinc finger protein 584)
- ZNF627 (zinc finger protein 627)
- ZNF646 (zinc finger protein 646)
- ZNF675 (zinc finger protein 675)
- ZNF729 (zinc finger protein 729)
- ZNF770 (zinc finger protein 770)
- ZNF845 (zinc finger protein 845)
- ZNHIT6 (zinc finger HIT-type containing 6)
- ZSWIM1 (zinc finger SWIM-type containing 1)
